CPC007 VCAP 24H-BRD-K83194053-10.0
Homo sapiens, Enrichr library LINCS L1000 Chem Pert

Set type: genes differentially expressed after treatment with a drug or compound
Resource: https://clue.io/

Up-regulated or higher (21):
- MAP2K7 (mitogen-activated protein kinase kinase 7)
- ADAMTS7 (ADAM metallopeptidase with thrombospondin type 1 motif 7)
- ASPH (aspartate beta-hydroxylase)
- SGF29 (SAGA complex associated factor 29)
- PIP4K2B (phosphatidylinositol-5-phosphate 4-kinase type 2 beta)
- B4GALT7 (beta-1,4-galactosyltransferase 7)
- DCAF6 (DDB1 and CUL4 associated factor 6)
- NALF2 (NALCN channel auxiliary factor 2)
- AKT1 (AKT serine/threonine kinase 1)
- RBM15B (RNA binding motif protein 15B)
- H2BC8 (H2B clustered histone 8)
- ERG (ETS transcription factor ERG)
- COBLL1 (cordon-bleu WH2 repeat protein like 1)
- COASY (Coenzyme A synthase)
- FOLH1 (folate hydrolase 1)
- SMNDC1 (survival motor neuron domain containing 1)
- ADRB2 (adrenoceptor beta 2)
- DDX27 (DEAD-box helicase 27)
- IL1B (interleukin 1 beta)
- GUCY1B1 (guanylate cyclase 1 soluble subunit beta 1)
- HLA-DMA (major histocompatibility complex, class II, DM alpha)

Down-regulated or lower (10):
ABHD6 CALHM2 DEFB1 EDEM3 GRB10 MMP2 MPP3 MTCL1 TMCO1 WASHC3
